Screen: Cell-essential genes in LB1047-RCC
Species: Homo sapiens
Database: BioGRID ORCS
Description: Genes with a Scaled Bayesian Factor (BF) greater than 0 were identified as fitness genes (hits) for this cell line in this CRISPR screen. The modified BAGEL analysis computed gene-level BFs by the sgRNAs by averaging them instead of summing them. A 5% FDR threshold was used.
Cells: LB1047-RCC (Renal Cell Carcinoma Cell Line)
Setup: Timecourse, 14 Days
Phenotype: cell proliferation
Library: Human CRISPR Library v.1.1 (CRISPRn, knockout, Cas9)
Format: Pool, negative selection
Genes scored: 17995
Analysis: BAGEL
Hit criterion: Score.1 (Bayes Factor) > 0.0
Study: Behan FM (2019), PMID 30971826

Hits (1557):
CIAO3, NAA50, NAA38, MED6, MDN1, MCM2, MAT2A, MAD2L1, LSM7, LSM5, LSM3, LCE1E, KIF23, IARS1, HSPA9, HNRNPL, HNRNPK, H2BC7, H2AC14, GPN2, GINS2, GGPS1, FAU, FARSB, FAM86B1,
ERH, EIF4A3, EIF3F, EIF3B, EIF2S3, EIF1AX, EEF2, EEF1A1, DTL, DONSON, DHDDS, DDX56, DBR1, DARS1, DAD1, CSE1L, CRNKL1, CPSF3, COPS5, COPB2, COPB1, CLP1, CHMP2A, CDK1, CDC27,
CCT8, CCT6A, YJU2, SPOUT1, BCL2L2-PABPN1, BANF1, AURKB, ATP6V1A, ARL2, ARIH1, ALG2, ABCE1, AARS1, YRDC, YARS1, XRCC6, XAB2, WEE1, VPS25, VCP, UBL5, UBA52, U2AF1, POLR1F, TUBB,
TRNT1, TOP2A, THOC2, TBL3, SSU72, SRSF3, SRP54, SRP19, SOD1, SNRPG, SNRPF, SNRPE, SNRPD3, SNRPD1, SNRPA1, SMU1, PRELID3B, SF3B5, SF1, SEC61G, SEC61A1, SARS1, SACM1L, RUVBL2, RRM1,
RPSA, RPS8, RPS7, RPS4X, RPS3, RPS28, RPS23, RPS21, RPS20, RPS19, RPS18, RPS16, RPS15A, RPS12, RPS11, RPL7A, RPL7, RPL5, RPL37A, RPL36A, RPL36, RPL34, RPL32, RPL31, RPL30,
RPL3, RPL24, RPL23, RPL22, RPL18A, RPL15, RPL13A, RPL13, RPL12, RPL11, RPA3, RGPD6, RCC1, RANGAP1, RAN, RAD51, QARS1, PSMG4, PSMC2, PSMB3, PSMA7, PSMA6, PSMA3, PSMA2, PRPF38A,
PRPF19, PRMT5, PRMT1, PPIL2, POP5, POLR3H, POLR3B, POLR3A, POLR2L, POLR2K, POLR2F, POLR2C, POLR2B, POLR2A, POLD1, PLK1, PHF5A, PHB2, PHB1, PFDN6, ORC6, LTO1, NUTF2, NSF, NPIPA5,
NOP16, SNU13, NDUFC2-KCTD14, NCBP1, NARS1, MED11, RPS15, PKMYT1, GTPBP4, PCNA, ANAPC10, RAD51C, PAFAH1B1, NUP88, WDR43, RPL8, KAT8, PSMC3, GTF2E1, INTS11, TRAPPC3, ETFRF1, ALG1, VPS28, EIF1,
CHMP4B, PWP2, MYC, SF3B6, DKC1, NCBP2, SF3B3, RPL6, NUBP1, NUP85, BIRC5, RACK1, RPAP1, DYNLRB1, RHEB, CDC7, RPA1, PPAN, ESPL1, UBE2I, ISCU, ELP1, EIF3D, DDX54, RRN3,
GSPT1, IPO13, LSM2, CENPM, EIF6, RPLP2, ANAPC1, SNRNP200, RPL19, RAC1, VARS1, UBTF, HAUS1, EIF3I, ECD, INTS4, CDT1, SAP30BP, MARS1, SNRPD2, SEC13, TRMT112, PUF60, NAPA, GTF2A2,
MFAP1, SPC25, GET4, EIF4A1, RBM14, TONSL, DDX49, TUBGCP4, WDR75, CNOT3, RPF2, PSMA1, PRPF31, MCM7, SF3A3, RPL10A, GINS1, TRAPPC8, PRPF8, SAE1, NCAPG, LUC7L3, CPSF2, NIP7, RPA2,
SAMM50, PSMB6, SS18L2, ACTR10, PMPCB, TRAPPC1, KIF11, RPS5, ATP6V0C, TBCA, RPS27A, TCP1, SRSF1, NOP58, RPLP0, HMGCS1, POLR2G, DDX21, CENPC, SRSF2, WDR77, TRIAP1, RPS14, RPL26, RPL21,
CTDP1, ACTR2, TSR1, RPP38, SCFD1, CDK9, RSL24D1, TICRR, GTF3C4, POLR2D, CCT3, COPS6, DTYMK, PREB, GTF3C1, CCNK, RCL1, MED14, ALG1L1P, WDR18, UTP11, CIAO2B, RTCB, PGGT1B, RPL27A,
UFD1, PPP1R8, RPL23A, PCBP2, DYNC1I2, COPZ1, LSM4, RAE1, SYMPK, SUPT6H, TAF6, NAT10, CDC16, PLGLB2, ELAC2, CCT5, METTL16, CDC23, PCBP1, PFN1, TEAD1, EXOSC6, NIFK, GMPPB, LCE2A,
UTP4, RFC5, RBBP5, EFTUD2, DHX15, RBMX, BUB3, TMED10, MCM5, HDAC3, RPLP1, TRAPPC2, HEATR1, TERF1, KDSR, EIF3CL, SART3, RSL1D1, CARS1, NAA15, OGT, U2AF2, CTR9, SNW1, PSMB4,
PTPN11, CDC20, EIF2B2, UTP20, DDX51, H2BC3, POP1, SRSF7, NEDD1, PSMB5, ATP6V0D1, MAK16, CDC45, RPL38, RPL17, POTEM, GGTLC2, PSMD12, EPRS1, NEDD8, GPN1, COPA, RASA4, PRC1, LAS1L,
RRAGC, CDC37, EIF3A, ESS2, POLR2E, AQR, ACTR1A, VPS52, TOP1, OSGEP, PPP1R7, RPL14, PLK4, ATP6V1B2, NOP56, CTCF, INCENP, WDR46, CHAF1B, RPP21, RIOK1, VDAC1, H2AC17, INTS9, TUBG1,
RRM2, EIF2B4, DENR, RRS1, POLR1B, DHX9, UPF1, NUP93, ATP6V1E1, ARPC4, AFG2B, DUT, POLR2H, CFAP298, SNUPN, TTC1, SNAPC3, PAK1IP1, NUP160, NOL9, RPL4, RAD17, GUK1, BRF2, EIF4E,
COPS2, CTU1, KANSL2, HAUS4, FBXO5, PAM16, GPX4, PGD, UBA1, GNL3, VIRMA, UXT, PSMC6, SPDL1, PSMD6, DMAP1, PPWD1, TUT1, TM9SF3, UBE2M, DDX47, USP39, NAPG, KPNB1, SEH1L,
EIF2B5, ATXN10, ABCB7, RPS6, LYRM4, PSMD2, GTF2B, UTP15, TSR2, GINS4, GTF3C5, KARS1, IGBP1, ATR, UPF2, UTP25, PSMB2, ANKLE2, RMP64, EXOSC7, MCM6, TARDBP, RBX1, MIS18BP1, ARF4,
DDB1, MED4, GRB2, MED28, TRAPPC11, DDOST, IMP4, HCFC1, FCF1, COPE, GNL2, ATP6V1H, GET3, SPC24, DHX37, CHEK1, NRDE2, RPS13, MCM3AP, PPA1, PPP4C, NCAPH2, PPIL1, NOL8, ZBTB35,
USP17L5, EIF4G2, USP5, COPS4, LARS1, PLRG1, EXOSC3, SNRNP25, ERCC3, TRA2B, HAUS3, MYH9, BUD23, ELOB, CDC5L, PRPF38B, ELOC, XRCC5, WDHD1, RFC3, SUPT16H, NPLOC4, AAMP, DDX18, FBXO42,
TARS1, NUS1, RPL18, XRCC3, ANAPC4, U2SURP, SDE2, POLR2I, PRELID1, GRPEL1, RBM17, GARS1, PYROXD1, CSNK1A1, SKP1, WARS1, RPN1, MRPL34, PPIL4, HYPK, NUF2, HARS1, GTF2E2, TXNL4A, NUP50,
PES1, ETF1, PAX8, USPL1, CHCHD4, RBM25, NUDT21, RARS1, IMP3, TBCB, RPL7L1, PSMB7, FARSA, CDC123, SF3A2, RUVBL1, RPS9, RABGGTB, NOC4L, DDX10, CIAO1, PSMG3, BRF1, WDR33, KIN,
THOC5, DPH3, TOP3A, FDX2, RRP7A, H3C13, DHX36, SYVN1, MIS12, CAPZB, SMC4, SEM1, CDK7, POLR1C, RPS29, NOL10, TOMM22, ALDOA, PPIA, EIF2B3, HINFP, URI1, TXN, ANAPC2, USP37,
CACTIN, EIF3J, FIP1L1, DNAJA3, POLA2, NUCLEOLIN, SUPT5H, TOE1, ABT1, TFIP11, XRN2, PRAMEF6, SF3B1, H2BC15, COPS8, NDOR1, RRP1, NOC2L, ERVW-1, ILF2, AP2S1, KCMF1, RINT1, POLD2, SNAPC1,
LAMTOR3, MED31, H3C14, MPHOSPH10, EIF1AD, TANGO6, CLNS1A, CDIPT, MTBP, PCID2, EIF2S1, RPS24, SNF8, PDPK1, MED27, CRCP, PSMA4, MTREX, EAPP, RNF20, PSMD14, ORC1, CENPA, RPL35, RBBP6,
TIMM9, AHCTF1, GTF3C2, RPP14, RPP30, CRKL, ACTL6A, ATP6V1D, TELO2, SKA1, SRRT, AIFM1, IFITM3, SLU7, HNRNPC, AK6, MAD2L2, TP53RK, SON, RFC4, PDCD11, RAB1A, COG8, NOM1, CENPN,
CCT7, YAP1, RAMAC, RPL27, ATP6V1G1, PCF11, SNRNP40, TOPBP1, SBDS, YKT6, SPCS3, UNC50, EIF3C, ALG11, TPRKB, AFG3L2, SF3B4, MT1E, POP7, IPO11, MEPCE, TAF1B, NRF1, RPL28, POLR3K,
H2BC9, H2BC4, TTC27, XRCC2, CDC42, PSMD3, SENP6, PRR13, YBX1, SSRP1, THOC3, SMC6, POLD3, MASTL, TTI1, PHAX, RFC2, SRBD1, SSB, PPP1R11, POLR3F, NCAPG2, WTAP, INTS2, GNB1L,
NUP43, KRTAP9-4, FAM32A, SRPRB, DCTN6, RTEL1, SSX4, PGAM4, NKAP, CDS2, SKIC8, SDAD1, MAX, SETD1A, SFPQ, PTPA, POMP, TAPT1, NOL6, KIF20A, VPS16, ELP4, USP10, THG1L, URM1,
KRTAP5-10, CDK11A, CEBPZ, THOC7, BCAS2, SMC5, DDX6, ELL, YAE1, LCE1A, GPI, GPS1, TIMELESS, ELP3, PIGY, ZCCHC9, ALG14, TUBA1C, ELP5, CIAPIN1, SF3B2, SNAP23, WDR3, CSNK2B, PDRG1,
LAGE3, MCM4, KRTAP4-11, 729574, SNRNP27, GMNN, SRP68, SMC2, COG1, ELMO2, ENY2, ITGAV, ORC4, EIF3M, GAK, WDR82, RBM22, CFLAR, UBAP1, TIMM10, BET1, NOP14, PSMA5, ARCN1, TBCD,
CCT2, RBMXL1, CCNH, RBBP8, ZNHIT2, TUBA1B, CKAP5, RTRAF, ELP2, TOMM40, SNAPC2, NOB1, PFDN2, POLR1A, NUBP2, ADH5, ARFRP1, DDX39B, MTOR, UBA2, RAD1, NOP9, ORC3, PMF1, RRP9,
CENPE, ATP5F1A, HUS1, NUP205, POLE, CSTF3, CCDC59, NUP133, UQCRFS1, ZPR1, PNPT1, MOCS3, ACTR3, NMD3, MED20, PNO1, LONP1, THOC1, DNAAF10, TPI1, RACGAP1, EXOSC4, BRIX1, EXOSC2, NCAPH,
TSG101, CPSF1, HIGD1A, ESCO2, TUBGCP3, NUP214, TRMT6, PSMB1, ADAT3, POT1, RBM42, GOSR2, TFDP1, ATP2A2, DDX59, GTF2F1, WWTR1, SIN3A, STRAP, SF3A1, SLC4A7, TTK, ING3, BUD31, PPP1CB,
LCE1F, SRP9, RNF103-CHMP3, NUMA1, ACTG1, MED22, ERCC2, WDR70, BOP1, CMTR1, CWC22, CMPK1, TNPO3, DCTN5, EIF5, DNLZ, SMNDC1, CTU2, YWHAZ, RPS19BP1, SUCLA2, ATRIP, EFL1, NDC80, NAA10,
COX17, NOL12, ATP5F1C, MMS22L, NDUFB9, TAF10, IDH3A, NUP155, CHERP, GTF2H2C, LTV1, NSA2, NOPCHAP1, TMA7, PMF1-BGLAP, KRTAP5-6, STX18, NOL7, GFER, HAUS6, LIN52, RWDD4, PGK1, MVK, MFN2,
NAA20, NDUFB3, HSCB, TEAD4, DIMT1, KRR1, ANLN, TRRAP, TAF1C, BOLA3, RAPGEF1, MZT1, GTF2H4, INTS1, SMS, DNAJC17, SYF2, PABPN1, SNRPB, KRTAP4-2, NUDC, PDCD7, WDR73, SLC35B1, KIF18A,
LSM11, LETM1, ABCF1, HJURP, ADSS2, RNF113A, LAMTOR2, EWSR1, TRAPPC5, PYURF, RBM19, INO80, UBA5, MLST8, CPSF6, NCAPD3, RNGTT, VHL, MCM3, NGDN, PRPF3, SCYL1, UBB, CENPK, GPATCH1,
LSG1, ZNG1A, RPE, TUBGCP6, KIF4A, CCAR1, TAF1, HTATSF1, RRP36, STN1, RBM18, NHP2, BRD4, SART1, HAUS7, FLCN, SLC25A3, LSM6, GOLGA6A, PPP1R12A, RRAGA, TSEN34, WDR12, MMS19, METTL14,
TIMM44, NAA25, NRDC, NSMCE2, NDUFV1, GEMIN5, GTF2A1, RIOK2, PISD, ELOF1, NOP10, TEX10, RPL37, RABGGTA, TRAPPC13, MED18, PSMD13, PIK3C3, SNRNP35, THAP5, OSBP, NDC1, DUXA, HNRNPU, FNTA,
GRWD1, TAF1A, TUBGCP2, SEC61B, PSMD1, PPP2R3C, DDX3X, PKM, PRIM1, ATAD1, POTEI, UBE2V1, SNRNP70, MCM10, TIMM13, RPS10, RBM39, SUGP1, CHAF1A, HNRNPH1, LAMTOR4, RFT1, CUL3, DYNC1H1, AP2M1,
ZNF407, ZWINT, DHX16, GLE1, MED21, INTS8, MCRS1, CINP, WDR5, UBE2L3, RPN2, GGTLC1, CTC1, PSMC4, CMC1, OTOP1, SRSF10, CLSPN, SYS1, GEMIN7, TMA16, TMEM183A, KRTAP5-1, MED30, FKBP1A,
YJU2B, DHX8, CDCA8, H2AC20, ICE2, NUP98, FEM1B, CDC25B, RNF8, GPKOW, HAUS5, PFDN5, FAM133B, UBE2D3, PABIR1, FXN, ICE1, CNOT9, MRPS10, ARID4B, PPP2R1A, EIF3G, CDCA5, GTF2IRD2B, PSMD7,
ZNF830, PMPCA, CDC73, TMEM258, CLASRP, EXOC3, ACIN1, SRPRA, SRP14, BMS1, H2AC18, TLK2, MRPL49, H2BC11, FAR2, HMGCR, KCTD10, TRIM49D1, UTP14A, SNAPC5, SGO1, EBNA1BP2, PRKRIP1, PPP1R10, RTF2,
PRPF6, BUB1B, ATP6V1C1, KRTAP9-6, GPHRA, NXT1, NPAT, AFG2A, CDC6, LAMTOR1, GAGE12H, CTNNBL1, GTF3C3, RMP24, POP4, DDX1, EXOSC5, NAE1, DAP3, SKA2, NCOA6, GEMIN8, POLR3C, CIAO2A, UBA6,
PPP1R2, RNPS1, DEXI, POLR1E, CCDC174, ACTR6, RIC1, SUDS3, DCTN3, PSMC1, PRAC1, DDX41, SLC7A6OS, ANAPC5, EIF2S2, VPS18, DNAJC9, EGR2, OLA1, NAA35, TINF2, ATP5MG, EIF5A, UQCRH, BCLAF1,
LIMS3, AMD1, CA5A, GOLT1B, NPM1, THAP1, IPO7, GBF1, TRIM37, EEF1B2, ATP6V1F, DHFR2, GTF2F2, ALG13, PPAN-P2RY11, HSPD1, EXOC1, FSAF1, NDUFA5, UFM1, UFC1, ORC5, SPTLC2, MTIF2, DDX20,
SMC1A, PTP4A2, EIF3H, PWP1, UTP23, DDX23, UPK3BL1, H2BC13, HAUS8, RPL35A, VPS53, ATP5PB, FDXR, SCGB1C1, AATF, RGPD1, MYBBP1A, RPS2, RBMX2, NVL, SUGT1, PRRC2C, MRPS21, NUP62, LYRM7,
PABPC1, PRPF40A, WDR36, ACTB, TOMM20, USP7, BARD1, BCCIP, OIP5, NDUFAB1, NFYC, ZC3H8, POTEJ, CNOT7, SHLD2, SRCAP, DDX27, DNMT1, FCGR1A, MEAF6, VCX2, LCE2C, MCTS1, H2BC8, PTBP1,
TIMM22, RNMT, GINS3, NSMCE3, RMI1, SLC39A7, GPHRB, RPTOR, AK2, MED29, CD3D, POTEG, ZBTB17, SUMO1, DPAGT1, RPP40, VPS35, USP8, RAB6A, TSEN2, C19orf53, TAS2R30, SMARCE1, ARHGAP29, TIMM29,
SEC23IP, ISG20L2, VBP1, DR1, ATP5F1D, PRPF18, POLA1, INTS3, CHMP7, COX6A1, MED17, ARHGAP11A, KRTAP5-8, KLF5, SRP72, DDA1, ZNF492, WDR24, MAPRE1, STRIP1, UGP2, IGLON5, RPS25, RAD51B, KNL1,
DNAJC8, SLC9B1, TOMM7, COX7B, INTS12, DDX24, FAM133A, DHX33, VOPP1, POLE2, EIF5B, VMP1, PDSS1, SPTLC1, ALG10B, FCGR1BP, EXOSC8, FRG2C, ARL10, NSL1, ZNF443, MAP1LC3B, LCE2D, NDUFA9, COX20,
PRDM10, DCLRE1B, DSN1, RRP15, EIF4G1, PELP1, UBE2NL, EP400, ZNF335, INTS5, RBM10, CHMP3, ASH2L, C3orf38, ARPP19, ECT2, ZBTB11, ISY1, MARS2, PTMS, SLBP, SLC25A5, PSMD4, KRTAP5-11, SAP18,
HGS, NBPF4, BANP, TAF2, RIMBP3B, MRGPRX3, ACBD7, OPA1, URB1, KMT2A, NUP153, SUPV3L1, IDI1, PKN2, SPRTN, CSK, GAPDH, CHMP6, RASA4B, COPG1, DOLK, APOOL, HNRNPM, NDUFA13, XPO1,
SMC3, PCYT1A, WDR25, RPAP3, ESF1, PNISR, CDC40, MATR3, ZNF431, GCSH, TCOF1, KRTAP21-1, PPIE, CBLL1, GMPS, MIOS, RAPGEF6, PSMD8, NUP35, ZC3H13, TUBG2, MRPL11, DDX5, LLPH, PRB1,
SFTA2, SLC33A1, BNIP1, CHMP5, CCDC12, COQ2, SDHC, CNOT1, HIGD2A, H2AC12, MRTO4, RAD21, VPS13D, ATP5F1B, KTI12, SRF, ANAPC11, TUBGCP5, ATP1A1, MPHOSPH6, NUFIP1, UBE2C, WAC, LIMS1, DCP2,
COX7C, TFAM, NDUFA1, SRSF11, CCNB1, CRIPTO, LCE2B, SARS2, TEN1, VPS33A, XRCC4, TAF12, CKS2, OGDH, VPS54, YTHDC1, HNRNPA1, BCAP29, LGALS9C, CCDC144A, ALYREF, PPP1R15B, COXFA4, AP1S2, DSCR4,
NDUFS2, LIN54, EMC7, ZFX, VPS37A, PRP4K, TSLIG3B, ALG6, PPP6C, FUBP1, DET1, H2AC16, BMPR1A, NDUFA6, UBE2S, NPHP3, PCM1, MRPS14, RHOQ, ATL2, CD8B, RALGAPA1, POLR1D, DBF4, DRICH1,
EIF4B, PPP1CA, TAAR1, XPOT, DRD5, PIK3R4, AKIRIN2, SHQ1, ATP6AP2, HMGB1, DNAJC2, MRPL19, CUL1, PTTG1, PRPF4, MMGT1, NOC3L, BRD1, EEF1G, TXNL4B, NDUFB1, SRRM1, RNPC3, STIL, CENPI,
CCT4, MUC20, SCAF11, DDX46, BRD7, YIPF5, SEPSECS, POLR2M, NUP42, SMG5, KRTAP4-8, FAM86C1P, VEZT, H2BC17, VPS41, NDUFC2, CEP104, SLC25A38, HAUS2, HNRNPA2B1, BAK1, BZW1, PARD6B, POLR1H, LYZL2,
TRIM49, KDM2A, INTS7, LENG1, ATP6V0B, SPDYE1, DHX35
